Organism: Homo sapiens
Source: Harmonizome dataset NIBR DRUG-seq U2OS MoA Box Gene Expression Profiles
Set type: drug perturbation
Association: gene-drug perturbation associations by differential expression of gene following drug perturbation
Measurement: gene expression by RNA-seq

Increased expression (3):
- DDTL (D-dopachrome tautomerase like)
- MYL6 (myosin light chain 6)
- TRMT112 (tRNA methyltransferase activator subunit 11-2)

Set: BA-44-WG29_0.1uM
Dose=0.1uM, Oxprenolol, beta-Adrenoceptor Antagonists targeting ADRB1, ADRB2 (Novartis, 4631)
Link: https://pubchem.ncbi.nlm.nih.gov/compound/4631
